CPC006 HEC108 6H-BRD-K56411643-10.0
Homo sapiens, Enrichr library LINCS L1000 Chem Pert

Set type: genes differentially expressed after treatment with a drug or compound
Resource: https://clue.io/

Up-regulated or higher (44):
AAK1 ABCA1 APEH APOOL C5 CDHR1 CLCNKB DICER1 DPF2 DYRK1B EDA EP300 ESR1 G6PC2 GOSR1 GYG2 HSP90B1 IMPG1 KAT8 KCNK15 KIF15 KRT31 LAMB4 MCTP1 MVB12B
NOX4 NR0B1 NR0B2 NR3C1 NRL NUDT21 NUDT7 PHGDH PRDX6 PRKX PTK2B RAP2C SYNGR3 TAF4 UBE2C UBQLN2 URI1 VEGFA ZNF586

Down-regulated or lower (41):
- ELK4 (ETS transcription factor ELK4)
- ZSCAN12 (zinc finger and SCAN domain containing 12)
- ZNF787 (zinc finger protein 787)
- CCDC92 (coiled-coil domain containing 92)
- ALDH18A1 (aldehyde dehydrogenase 18 family member A1)
- ZZEF1 (zinc finger ZZ-type and EF-hand domain containing 1)
- BPIFA1 (BPI fold containing family A member 1)
- ANGPT1 (angiopoietin 1)
- CNTLN (centlein)
- CHKA (choline kinase alpha)
- DNAJC7 (DnaJ heat shock protein family (Hsp40) member C7)
- TJP1 (tight junction protein 1)
- IDH2 (isocitrate dehydrogenase (NADP(+)) 2)
- ZYX (zyxin)
- JMJD6 (jumonji domain containing 6, arginine demethylase and lysine hydroxylase)
- P4HA2 (prolyl 4-hydroxylase subunit alpha 2)
- RASGRF1 (Ras protein specific guanine nucleotide releasing factor 1)
- LINC00574 (long independently transcribed non-coding RNA 574)
- EGFR (epidermal growth factor receptor)
- EIF1AX (eukaryotic translation initiation factor 1A X-linked)
- CRYZ (crystallin zeta)
- CNTNAP1 (contactin associated protein 1)
- ZNHIT6 (zinc finger HIT-type containing 6)
- BCAP29 (B cell receptor associated protein 29)
- ALOX5AP (arachidonate 5-lipoxygenase activating protein)
- ZNF79 (zinc finger protein 79)
- GABRR2 (gamma-aminobutyric acid type A receptor subunit rho2)
- ATP6V0A2 (ATPase H+ transporting V0 subunit a2)
- DHRS2 (dehydrogenase/reductase 2)
- DSP (desmoplakin)
- CALM1 (calmodulin 1)
- ZNHIT2 (zinc finger HIT-type containing 2)
- COPB2 (coat protein complex I subunit beta 2)
- ZSCAN16 (zinc finger and SCAN domain containing 16)
- RPA1 (replication protein A1)
- EHD1 (EH domain containing 1)
- DAXX (death domain associated protein)
- RAP1GAP (RAP1 GTPase activating protein)
- BAD (BCL2 associated agonist of cell death)
- ZNHIT3 (zinc finger HIT-type containing 3)
- ZNF783 (zinc finger protein 783)
